berberine-6791
Homo sapiens, Harmonizome dataset CMAP Signatures of Differentially Expressed Genes for Small Molecules

Set type: small molecule perturbation
Association: gene-small molecule associations by differential expression of gene following small molecule perturbation
Measurement: gene expression by microarray

Increased expression (100):
ACAA2, ADAM5, ADRA1B, AGRN, AMELX, AMPD3, APOE, AVP, BAIAP3, BET1L, BIRC7, CACNB2, CASP1, CAV2, CCDC71, CCNK, CEP41, CHAC1, CLSTN3, CNKSR2, CTSE, CYP1B1, CYP3A4, DDIT3, DNAAF1,
DNAJB12, DNAJC4, ENTREP2, ETV4, ETV7, FHL1, FLJ11292, FLNC, GADD45GIP1, GLP1R, GPX5, GSAP, GUCA1A, H3C6, HHLA1, HIPK2, HOXB3, IGLJ3, IRF4, IRF8, KHSRP, KIR2DL5A, KLF2, LAMC3, LAT2,
MARK4, MC2R, MEF2C, MMP19, MUC6, MYOZ3, MZF1, NCR3, NEURL1, NF1, NOCT, PCDHGA8, PDE11A, PDGFA, PER3, PGAP1, PHLDA1, PLCB1, PLXND1, PPIL2, PRDX2, PROZ, PSG1, PSG11, PSG3,
PTCRA, RPL18, RUSC2, SCN4A, SERGEF, SLC1A7, SLC66A1, SLC6A13, SNHG14, SPTB, SPTLC2, SRC, STARD3, STARD8, TASL, TMEM63A, TRBC1, UBTD1, VAMP2, WDR33, WNT6, ZNF350, ZNF37BP, ZNF862, ZRSR2P1

Decreased expression (100):
COX16 SEC16A PLEKHO1 SMUG1 THRAP3 NCSTN ZFP69B C10orf88 TXNIP DHX35 PPP4R3B PDZRN3 TAF4B CDK3 PCDHGB5 MFAP2 CORT TUBA3C ARHGEF26 FMO4 NDRG4 SLC26A6 MEFV RAD54L2 METTL25B
SIX1 GLS2 CORO1A PLD3 CHPF MTERF4 USB1 MUM1 DNMBP TEP1 RGS2 MICAL1 SLC20A2 IDI2-AS1 COMMD10 REEP4 SLIT2 TRAPPC14 ALPK1 SCUBE2 ERN2 PAQR6 ZW10 PARP16 KDM8
SCAMP4 GTF3C5 ADPRM RNF2 GSTCD VPS39 ZNF219 FBXL6 CTNNBIP1 SH2D4A TNFSF13 JMJD4 TMC7 CRABP1 INPP5B ESRP2 ZNF324 PPP1R3C PROS1 NBEAL2 ZNF16 CBX8 DNAJC3 CERT1 BICRA
MUTYH PRR3 SMPD2 SOX3 IGSF1 ROBO1 CCDC88C CASP3 WDR91 POMT2 STARD5 ANKRD40 RARS1 TRIM5 MTNAP1 UBQLN4 RNASEL PLA2G4C FPGS IRAK4 SLC25A21 HPSE FBXL15 ARC CHST7
